# Essential genes in a GIL104 Saccharomyces cerevisiae strain in GIL104

Organism: Saccharomyces cerevisiae
Source: BioGRID ORCS
Library: S. cerevisiae CRISPRn library (Liu, 2022) (CRISPRn, knockout, Cas9)
Format: Pool, negative selection
Genes scored: 5630
Analysis: MaGeCK
Hit criterion: Score.1 (MaGeCK Score) < 0.1 AND Score.3 (FDR) < 0.05
Study: Wang Y (2022), PMID 35482054

sgRNAs were designed using the Saccharomyces_cerevisiae_S288c reference genome but experiments were performed in strains of interest in order to compare essentiality across strains.|Experiment performed in GIL104 strain

Hits (1113):
SDH5, HAP3, HPA3, DDR2, YFL012W, SAM35, RSM19, TNA1, YDL022C-A, ESS1, ATE1, KRE9, SNF5, KRE1, RIB1, MED7, YER152C, RPS21B, DOC1, RPL9B, SMX3, TFS1, OPY1, MEO1, EXG1,
CUP2, YAT1, CDC3, ADY2, GDH3, NOP6, NOP1, PET8, PCM1, COX19, YHR020W, SDH4, SPC25, MIR1, KGD4, ELP3, HSL7, ANS1, MRPL28, POL30, FMT1, CPP2, WHI5, GND1, SDH3,
SAP155, SHP1, PRY1, TOM71, IES3, NAG1, ATG44, TIP41, GEA2, RTG1, SPT8, SQS1, NAM8, VAC17, EGO2, FMP46, GAP1, SOM1, YKL106C-A, NUP42, YAK1, ANB1, YDR524C-B, MGM101, IPT1,
ATP17, ACL1, TDA1, GAR1, UBP14, YAE1, YER039C-A, ESBP6, FIP1, CPP1, XBP1, FSF1, EDE1, EHD3, PIM1, GON7, PHO91, SWD3, POX1, RPP1A, ADO1, PEF1, MRM1, RTS1, HXT8,
SDS24, ZDS1, YKR041W, SSZ1, TSC10, CSM3, LAS21, HSP30, DCV1, MTC5, SND2, NCP1, HNM1, STL1, DMA2, MIX17, CUB1, HRD3, PMA2, AIM21, RPS14B, RPN10, GMC2, APC1, PUS6,
RPS14A, MDM32, RTC2, SGF29, GAL11, NPA3, KRR1, GCV3, SEC20, TRR2, AHC1, FRT1, CKB2, DIB1, AGP2, PRY2, NUP116, FIS1, SWC5, TBS1, ADK1, NMA2, HUA1, SPC72, MMM1,
YPT10, ATM1, ENT4, HNT1, SML1, YAP7, ATG23, BSC1, MED11, CCR4, SEC65, RPP2A, NBL1, OPY2, MSC1, RPB8, YCL048W-A, UBC4, SPT15, BET1, FMN1, PAU5, PAN1, ACS1, ICE2,
RPS21A, QCR8, RRT14, TUP1, EUG1, MED8, ASP1, IRA1, LSC2, PAH1, LUC7, SDP1, NUD1, SMM1, MMP1, PIC2, YDL186W, PDX3, DBP8, YMR1, YIA6, GCD2, CYT1, VMA11, MDM1,
TDH2, ATP19, BCS1, PRE1, ROQ1, THI4, RIB3, URA7, MRPL37, CDC33, SEC23, TAF9, DSK2, RHO3, MIC12, MRPL20, BOL3, NUT2, FRM2, PRS5, MRN1, EBP2, RTC6, YBR219C, GAL7,
TPD3, RPB11, PDH1, RPL42A, MRX15, MSS11, MTR4, ACP1, PET117, BUD13, ATG14, YLR257W, HAP2, GIM3, PAC10, LYS1, RTG2, CYC3, ASF2, MCH4, ERF2, MRPL51, TDA4, MOB1, CDC24,
VHS2, RSM26, MRPS12, CDC26, SAH1, FSH3, CAP1, BXI1, ILV1, MRPL13, GLY1, TRM2, GET2, RRT6, FPK1, RPS22A, RPS28B, YOL163W, SRO9, NUP57, RAD24, YBL044W, SQT1, ADE6, PRP22,
UBC6, GPT2, ARG4, GAS4, DFG16, GAS2, CWC21, HEK2, CPR3, CTI6, MNN14, MGA1, PCL6, PTA1, GRE3, ERG20, MDH2, TPO3, CAB4, PTK2, TGS1, CRS5, SYN8, RPR2, SCS22,
PMI40, MRPL15, MRPL4, TUB3, PDS1, COX12, GPA1, FMP25, TAH18, FUS3, HIF1, HVG1, RPL5, HPM1, VPH1, YGR079W, ERG2, UBC9, MPO1, MBF1, FMP40, ATP4, HIR1, PRP45, PRO3,
KGD2, CCC1, TRM11, OPI3, SKP1, SHM1, SUP35, DAL2, NAR1, VPS17, SNO1, TVP38, GIP3, YSC84, RFX1, OST5, SAS4, RRN10, PUP2, AIM3, KAR1, FMP32, FUM1, VMA4, YMR262W,
OST2, RPL43B, GPI19, STI1, BCY1, LLP1, COR1, ISA1, BUD7, ASK10, PET494, SLC1, SLA2, YEL077C, DDI1, TMA7, FLO9, MMT1, KRE5, FPR1, ORC4, HER1, GTA1, CCT6, RIB5,
DAN1, SCO1, MBR1, RPL19A, SRV2, SKG6, ISC10, AVT5, CYC1, AIM24, BAP3, UBX2, RTS3, ALK2, DDP1, CSA1, CTP1, YFR057W, RBG2, SPI1, ERV46, CIK1, CCP1, SGM1, RED1,
ENT1, KTR3, ATS1, STU2, BRE5, UTP7, AST1, PRP43, HHO1, PHD1, RRN7, OSM1, THI6, YOL159C-A, ARG1, OSW7, FLO11, ARP7, DED1, SAS10, CYS3, IMG1, GUT2, BIK1, RPS24A,
ADE3, SSS1, ATP23, UTP18, EDS1, PAM17, YHR078W, OPI10, BBC1, DSC3, RIM1, NAB3, ERG3, SSL1, MSH2, MTL1, ERV2, RAP1, SNF1, RMA1, LSB1, SPO11, YPT1, YCK1, PRT1,
CTK1, TRM8, BUR2, EMG1, PRE2, PMT1, DSN1, SNA3, HSP26, AIM6, YDL144C, YJL213W, QRI5, COA6, STP22, OM14, STM1, COQ10, LDB7, ADH4, COX23, DPM1, RRP7, RPS19B, ILV6,
RSC2, PTC7, CPS1, PIF1, ADE13, SDH8, FOL3, HAP1, PIB2, BUD4, ERV41, SHE1, VAC7, KIN2, EMP47, POP1, PUB1, YPT11, ACL4, UBX5, SYP1, MRS6, AIM41, DSS4, PHO89,
BNS1, NAF1, DCS2, ARE1, RFC3, NAB2, NOG1, RPC37, PAR32, LAT1, SNL1, RPL18B, MIN9, RGD1, FET4, BSD2, UBP16, NDD1, PFF1, TCP1, FKS1, RAV2, EGD2, BOL2, CIR2,
SND1, SHY1, ATG19, ATP5, RAD9, ADH6, LCL1, TPS1, MCM21, LDB16, KHA1, HIS1, SGE1, SNT1, CPD1, BNA4, ARN2, PIR5, SEC62, PRP46, CTF8, PAU23, ATG20, LSB3, CIS3,
GSH1, TOM5, SNU114, NUP100, BRL1, REC114, CET1, BOR1, ILV3, VMA5, PUT1, ALD5, FMP49, LYS4, YPR084W, PBP1, DIC1, COS111, MRX11, MSN5, SMD3, UGA3, MET30, RRT5, YSF3,
YDR169C-A, CRN1, FPS1, GCD11, MRPL23, YPR003C, CNN1, SPA2, YMR181C, ATG15, CYC8, SCS3, NOC4, OST4, RNQ1, RPS26A, YGR237C, DAL1, TIM17, SOL1, HOR7, ROM2, PPE1, RPP2B, DPI35,
SPS22, SEC24, ATG33, RSM24, VPS30, INM2, YEN1, GUD1, CDC16, PFY1, YIL060W, LAM5, YSP3, RRT12, TFG1, TRM112, GLE2, GID8, COX10, SCO2, CHO1, SPE2, MDJ1, URN1, GDA1,
RPC82, PSR2, MEI5, SWH1, STE50, MMF1, FAA3, RAD3, AIM26, FZO1, HTZ1, DUS3, GGA1, SPE4, NUP1, HOM3, FAP7, KTR6, DSE2, FRT2, ISU2, LAA2, MRS2, FRS2, YNL208W,
HSL1, MMT2, MRPL33, CSG2, TAF8, WWM1, CPR4, BAT1, UTR5, MPS1, SIR3, YHR033W, GCD1, MRPL11, EMI2, YIP1, DCS1, IES6, MST1, RTG3, KAP104, MIC10, YNL040W, PRE7, TOP3,
RDR1, NMA111, RPL19B, YPT35, YOR012W, TCB1, SES1, AEP1, SYO1, CQD1, ACA1, POP4, YBL081W, BRN1, DIG1, VRP1, HOS3, GLK1, NSR1, GCR1, UBP7, GTR1, GTR2, PAL1, AGA1,
CCT5, RAD61, NFS1, GSY2, TIF5, GPI17, VMS1, TAH1, ELO1, APN2, ABP140, ENT3, ATP15, INP53, BUD8, DPC13, YBL055C, PHO84, ERB1, TIF4631, UTR2, SPG5, INN1, MAM1, HMO1,
FHL1, PRP21, GUT1, VTC1, TEN1, NAT3, COA1, ARC35, SNX3, AST2, COS10, YKR075C, YMC2, RAD5, HMX1, MAK16, BRE4, RRN9, SLO1, RGD2, POP3, ARO10, ADD66, CCT2, RPC40,
PTH1, APC11, CST26, EGD1, BDF1, AUR1, ALG1, GYP6, PIL1, LAP2, RPG1, SCC4, YCK3, GAS3, MRS4, KES1, VTS1, LTP1, LYS21, YEH2, CVM1, CBF1, MHP1, EFM4, CWP2,
MSY1, HSP12, NCS6, VMA3, GTS1, FUN30, TOP1, TAE1, CLC1, SHC1, MRPL10, POL5, RPS13, CCT4, ERP3, YTP1, NUP49, GFD2, ANT1, YAP1, MOT3, LEU1, PCT1, GPI8, PEP1,
GCS1, UFD4, GDH1, MPC3, AMS1, CPP3, GET3, PCP1, YFR018C, MRX3, RPL21A, PTC4, CAR2, SEC63, TOM20, ILT1, YJR084W, PRP11, YRB2, SBE22, LDS2, MME1, NIF3, FYV5, 1466522,
STP1, PPN1, ADH2, PYC2, YIH1, FYV7, STR2, PGU1, SVF1, MPH1, YDL009C, SGA1, BFA1, NBP35, ADE4, SLM3, HSP10, PRP3, NUP120, LPX1, COX9, RIX7, YNL195C, COX18, CWH41,
EFB1, APL6, GLN1, TAF1, DAT1, DAD1, LCP5, SCM4, IGD1, CDC13, RSM7, ARR3, CMI8, UBP6, NPL4, HUT1, SEC22, ZUO1, COQ1, SWP1, RGA1, LDS1, RAM2, AMD1, PHM6,
YMR317W, RPL23B, YNG1, FRE2, FPR3, YME1, YJL206C, SUR1, GND2, SRF1, EMP70, RPL6B, HEM3, SUL2, PSF2, PST2, YNL108C, KAP95, APQ12, ATP10, AQY1, SPS18, TAO3, ADY3, RPL15A,
MRPL31, SLM2, SAN1, PTC6, SPT5, ADE12, SRX1, YOL153C, TPS2, MUP3, ALT1, FUN26, APT2, HTB2, NAS6, RDL2, ATG22, ATP2, COT1, TRP2, SYF2, SOD2, NIT1, AXL2, YBR138C,
YGR266W, ECM11, PNT1, PET9, MGE1, PET122, RGC1, PRM7, MSN1, OSH2, PEP4, SRL1, TML25, CLN3, SIS2, RPC10, DRN1, SLM5, MDV1, ALG12, GTO1, SIC1, PRE6, CSM4, SYM1,
HMT1, PDB1, LOG1, BNA6, PMD1, RPN3, BIO4, PBI2, VPS71, YBL028C, NKP2, PDR11, TGL4, GVP36, MRPS5, HAP4, PHO90, SEC1, PMT4, YGL140C, RPL22A, SSA4, YAR1, ACO2, VVS1,
MED6, SYH1, CDC34, RPS18B, CYB2, DEP1, SYC1, RPL8B, UMP1, ELP4, RAD52, YSA1, IFH1, KAR2, SPC105, RIM9, RPL2B, SYG1, PHS1, EMC6, YLR278C, RNA1, AGP3, SAM37, YLR012C,
MGR2, EOS1, HIR2, KIP2, PTR2, RCF1, PDI1, RAD50, PEX19, BUD14, RSA4, NNT1, EEB1, BDS1, ARA2, ALG6, YCX1, LST8, URA5, MRPL25, NHA1, PSE1, ALE1, AVT1, MAE1,
AGE1, SIR2, HKR1, PCC1, GIP2, AAT2, KRE2, YGR210C, FBP1, NOP58, DAD3, GBP2, RUD3, UBP1, YRR1, TOM6, AGX1, GCR2, UBA1, RET2, GRC3, ORT1, NOP15, TCB3, RFT1,
ADH5, SPS100, MBP1, YLL056C, CAB3, SFA1, SAW1, UGA1, RPL9A, DUG1, ARX1, ZRG8, TLD1, TMA19, SFG1, MPM1, MID2, HYP2, GPI11, BAT2, FUS1, MRX6, MRX4, GCD14, SPO7,
BUD23, TFB5, OXA1, ARC1, VPS29, MIN7, EGO4, YOL057W, ERG10, HIS6, PEX29, SNM1, SPP1, LAS1, SWD1, PRM5, HCA4, HO, RSO55, TIM22, PML1, GPD1, YGR117C, SPT23, TUB2,
KEX2, DAP2, LYS2, KIP1, RPS25A, STP4, RPS3, RPN11, RPS22B, YER010C, MTG2, HSP42, RPL6A

Cells: GIL104 (Saccharomyces cerevisiae)
Setup: Timecourse, 5 Days
Phenotype: cell proliferation
